CRCGN014_HEPG2_24H:J14
Homo sapiens, Harmonizome dataset Carcinogenome Chemical Perturbation Carcinogenicity Signatures

1h-1,2,3-benzotriazole 20.99 um perturbation at 24 h in HEPG2 (Carcinogenome)

Set type: small molecule perturbation
Association: gene-small molecule perturbation associations by differential expression of gene following small molecule perturbation
Measurement: gene expression by L1000 assay

Increased expression (26):
UBQLN2, PTGS2, E2F2, KLHL21, RELB, PRR15L, NR3C1, LPAR2, NOSIP, ZFP36, HOXA10, RXYLT1, TRAK2, GPATCH8, EVL, HOXA10-HOXA9, CCNF, RAB21, LOC122526780, GADD45A, SATB1, NUCB2, DCUN1D4, KIF20A, SCGB2A1,
TIMM22

Decreased expression (22):
LDHD, SLC35F2, PCNA, NRIP1, HERPUD1, ATP6V1D, MAPK13, HMGCS1, PDZD2, TLR4, PRPF4, RNF167, LOC124907782, FASTKD5, TCTN1, SEC61B, ITGB1BP1, MCF2L, APOE, NVL, ICAM3, ZNF586
